Organism: Homo sapiens
Source: Harmonizome dataset Tahoe Therapeutics Tahoe 100M Perturbation Atlas
Set type: drug perturbation
Association: gene-drug perturbation associations by differential expression of gene following drug perturbation
Measurement: gene expression by RNA-seq

Increased expression (100):
- FN1 (fibronectin 1)
- IGF2 (insulin like growth factor 2)
- C3 (complement C3)
- IGFBP1 (insulin like growth factor binding protein 1)
- SPTBN1 (spectrin beta, non-erythrocytic 1)
- SERPINE1 (serpin family E member 1)
- PLOD2 (procollagen-lysine,2-oxoglutarate 5-dioxygenase 2)
- TF (transferrin)
- SERPINA3 (serpin family A member 3)
- HSP90AB1 (heat shock protein 90 alpha family class B member 1)
- JMJD1C (jumonji domain containing 1C)
- SVIL (supervillin)
- CP (ceruloplasmin)
- NEDD9 (neural precursor cell expressed, developmentally down-regulated 9)
- TNS1 (tensin 1)
- EEF2 (eukaryotic translation elongation factor 2)
- AKAP12 (A-kinase anchoring protein 12)
- ELL2 (elongation factor for RNA polymerase II 2)
- NDRG1 (N-myc downstream regulated 1)
- FTH1 (ferritin heavy chain 1)
- HIVEP2 (HIVEP zinc finger 2)
- DNAJB1 (DnaJ heat shock protein family (Hsp40) member B1)
- EIF3A (eukaryotic translation initiation factor 3 subunit A)
- ERO1A (endoplasmic reticulum oxidoreductase 1 alpha)
- CRY1 (cryptochrome circadian regulator 1)
- VEGFA (vascular endothelial growth factor A)
- PEG3 (paternally expressed 3)
- DDIT4 (DNA damage inducible transcript 4)
- SYNE1 (spectrin repeat containing nuclear envelope protein 1)
- SORL1 (sortilin related receptor 1)
- FAM13A (family with sequence similarity 13 member A)
- RBM39 (RNA binding motif protein 39)
- HSP90B1 (heat shock protein 90 beta family member 1)
- HNRNPU (heterogeneous nuclear ribonucleoprotein U)
- PTTG1IP (PTTG1 interacting protein)
- RLF (RLF zinc finger)
- BHLHE40 (basic helix-loop-helix family member e40)
- PRAG1 (PEAK1 related, kinase-activating pseudokinase 1)
- AHSG (alpha 2-HS glycoprotein)
- RPL11 (ribosomal protein L11)
- DSPP (dentin sialophosphoprotein)
- KDM3A (lysine demethylase 3A)
- P4HA1 (prolyl 4-hydroxylase subunit alpha 1)
- FBXO42 (F-box protein 42)
- FOXP1 (forkhead box P1)
- RUNX1 (RUNX family transcription factor 1)
- TXNRD1 (thioredoxin reductase 1)
- DTNA (dystrobrevin alpha)
- KCMF1 (potassium channel modulatory factor 1)
- SOD2 (superoxide dismutase 2)
- EPAS1 (endothelial PAS domain protein 1)
- BTAF1 (B-TFIID TATA-box binding protein associated factor 1)
- ANKRD11 (ankyrin repeat domain 11)
- EIF4A2 (eukaryotic translation initiation factor 4A2)
- MYO6 (myosin VI)
- DNAH5 (dynein axonemal heavy chain 5)
- HOOK2 (hook microtubule tethering protein 2)
- HSPA9 (heat shock protein family A (Hsp70) member 9)
- EGLN1 (egl-9 family hypoxia inducible factor 1)
- RAI14 (retinoic acid induced 14)
- HSPA5 (heat shock protein family A (Hsp70) member 5)
- NUP58 (nucleoporin 58)
- HSP90AA1 (heat shock protein 90 alpha family class A member 1)
- BNIP3 (BCL2 interacting protein 3)
- GFPT1 (glutamine--fructose-6-phosphate transaminase 1)
- APLP2 (amyloid beta precursor like protein 2)
- LRMDA (leucine rich melanocyte differentiation associated)
- APOA1 (apolipoprotein A1)
- ENO1 (enolase 1)
- ZMYND8 (zinc finger MYND-type containing 8)
- ETS2 (ETS proto-oncogene 2, transcription factor)
- INSIG2 (insulin induced gene 2)
- KRT18 (keratin 18)
- STC2 (stanniocalcin 2)
- ESYT2 (extended synaptotagmin 2)
- FNDC3B (fibronectin type III domain containing 3B)
- FOSB (FosB proto-oncogene, AP-1 transcription factor subunit)
- HSPD1 (heat shock protein family D (Hsp60) member 1)
- PER2 (period circadian regulator 2)
- GCLC (glutamate-cysteine ligase catalytic subunit)
- MXI1 (MAX interactor 1, dimerization protein)
- CCNY (cyclin Y)
- EIF4B (eukaryotic translation initiation factor 4B)
- CPE (carboxypeptidase E)
- WDR45B (WD repeat domain 45B)
- PCCA (propionyl-CoA carboxylase subunit alpha)
- CALR (calreticulin)
- PTP4A1 (protein tyrosine phosphatase 4A1)
- PFKFB3 (6-phosphofructo-2-kinase/fructose-2,6-biphosphatase 3)
- USP6NL (USP6 N-terminal like)
- PAWR (pro-apoptotic WT1 regulator)
- ARHGAP21 (Rho GTPase activating protein 21)
- AKAP13 (A-kinase anchoring protein 13)
- NGLY1 (N-glycanase 1)
- SLC38A1 (solute carrier family 38 member 1)
- YME1L1 (YME1 like 1 ATPase)
- DIDO1 (death inducer-obliterator 1)
- HLA-E (major histocompatibility complex, class I, E)
- PTPRG (protein tyrosine phosphatase receptor type G)
- ZEB1 (zinc finger E-box binding homeobox 1)

Decreased expression (100):
- APOB (apolipoprotein B)
- EXT1 (exostosin glycosyltransferase 1)
- SERPINA1 (serpin family A member 1)
- TMSB10 (thymosin beta 10)
- PLCB1 (phospholipase C beta 1)
- HMGA1 (high mobility group AT-hook 1)
- LRRTM4 (leucine rich repeat transmembrane neuronal 4)
- FRMD5 (FERM domain containing 5)
- VCL (vinculin)
- ITGAV (integrin subunit alpha V)
- ITPR2 (inositol 1,4,5-trisphosphate receptor type 2)
- NKD1 (NKD inhibitor of Wnt signaling pathway 1)
- GPC3 (glypican 3)
- DCBLD2 (discoidin, CUB and LCCL domain containing 2)
- ERRFI1 (ERBB receptor feedback inhibitor 1)
- ACTN4 (actinin alpha 4)
- NFAT5 (nuclear factor of activated T cells 5)
- SLC38A2 (solute carrier family 38 member 2)
- GPAM (glycerol-3-phosphate acyltransferase, mitochondrial)
- INTS6 (integrator complex subunit 6)
- PDLIM5 (PDZ and LIM domain 5)
- GMDS (GDP-mannose 4,6-dehydratase)
- SPATS2L (spermatogenesis associated serine rich 2 like)
- PDE4D (phosphodiesterase 4D)
- ARHGAP5 (Rho GTPase activating protein 5)
- MAP4K4 (mitogen-activated protein kinase kinase kinase kinase 4)
- MALT1 (MALT1 paracaspase)
- ACSL4 (acyl-CoA synthetase long chain family member 4)
- MBNL3 (muscleblind like splicing regulator 3)
- HNMT (histamine N-methyltransferase)
- AGO2 (argonaute RISC catalytic component 2)
- MACF1 (microtubule actin crosslinking factor 1)
- DOCK4 (dedicator of cytokinesis 4)
- ANKRD1 (ankyrin repeat domain 1)
- SRGAP1 (SLIT-ROBO Rho GTPase activating protein 1)
- HLF (HLF transcription factor, PAR bZIP family member)
- ACTN1 (actinin alpha 1)
- MARCKS (myristoylated alanine rich protein kinase C substrate)
- TPM1 (tropomyosin 1)
- APOA2 (apolipoprotein A2)
- RNF43 (ring finger protein 43)
- ITGB5 (integrin subunit beta 5)
- ABTB3 (ankyrin repeat and BTB domain containing 3)
- ACTG1 (actin gamma 1)
- DDX5 (DEAD-box helicase 5)
- RPL9 (ribosomal protein L9)
- NRIP1 (nuclear receptor interacting protein 1)
- TAS2R14 (taste 2 receptor member 14)
- STAT1 (signal transducer and activator of transcription 1)
- FNDC3A (fibronectin type III domain containing 3A)
- GLS2 (glutaminase 2)
- ABCA1 (ATP binding cassette subfamily A member 1)
- KIF21A (kinesin family member 21A)
- TXNIP (thioredoxin interacting protein)
- HS2ST1 (heparan sulfate 2-O-sulfotransferase 1)
- CTNNB1 (catenin beta 1)
- PTCHD4 (patched domain containing 4)
- LIMS1 (LIM zinc finger domain containing 1)
- VCAN (versican)
- DST (dystonin)
- FOXN3 (forkhead box N3)
- SLC20A2 (solute carrier family 20 member 2)
- SLC6A14 (solute carrier family 6 member 14)
- HPCAL1 (hippocalcin like 1)
- JAG1 (jagged canonical Notch ligand 1)
- SLC12A2 (solute carrier family 12 member 2)
- SORBS1 (sorbin and SH3 domain containing 1)
- ATXN1 (ataxin 1)
- IQSEC1 (IQ motif and Sec7 domain ArfGEF 1)
- PHACTR4 (phosphatase and actin regulator 4)
- NPAS2 (neuronal PAS domain protein 2)
- SH3GLB1 (SH3 domain containing GRB2 like, endophilin B1)
- HIF1A (hypoxia inducible factor 1 subunit alpha)
- SP100 (SP100 nuclear body protein)
- ENPP1 (ectonucleotide pyrophosphatase/phosphodiesterase 1)
- PTPRK (protein tyrosine phosphatase receptor type K)
- VPS54 (VPS54 subunit of GARP complex)
- PTPRN2 (protein tyrosine phosphatase receptor type N2)
- GPC6 (glypican 6)
- MYO1E (myosin IE)
- GNB1 (G protein subunit beta 1)
- TM4SF1 (transmembrane 4 L six family member 1)
- LPP (LIM domain containing preferred translocation partner in lipoma)
- TIMP2 (TIMP metallopeptidase inhibitor 2)
- TOP1 (DNA topoisomerase I)
- CLIC1 (CLIC family member 1)
- GLRX (glutaredoxin)
- NABP1 (nucleic acid binding protein 1)
- LGR5 (leucine rich repeat containing G protein-coupled receptor 5)
- AKAP9 (A-kinase anchoring protein 9)
- MAGI2 (membrane associated guanylate kinase, WW and PDZ domain containing 2)
- CD46 (CD46 molecule)
- RIPK1 (receptor interacting serine/threonine kinase 1)
- EFNA5 (ephrin A5)
- ITGB1 (integrin subunit beta 1)
- RBBP6 (RB binding protein 6, ubiquitin ligase)
- HNRNPA2B1 (heterogeneous nuclear ribonucleoprotein A2/B1)
- ZSWIM5 (zinc finger SWIM-type containing 5)
- BCL2L1 (BCL2 like 1)
- EGR1 (early growth response 1)

Gene set: Sodium Salicylate_HepG2/C3A
Sodium Salicylate perturbation in HepG2/C3A cell line (Tahoe Therapeutics)
